Organism: Homo sapiens
Source: Harmonizome dataset NIBR DRUG-seq U2OS MoA Box Gene Expression Profiles
Set type: drug perturbation
Association: gene-drug perturbation associations by differential expression of gene following drug perturbation
Measurement: gene expression by RNA-seq

Increased expression (14):
- RPS5 (ribosomal protein S5)
- BUD31 (BUD31 spliceosome associated protein)
- RPL18 (ribosomal protein L18)
- TIMP1 (TIMP metallopeptidase inhibitor 1)
- RPLP0 (ribosomal protein lateral stalk subunit P0)
- FBXW5 (F-box and WD repeat domain containing 5)
- PPDPF (pancreatic progenitor cell differentiation and proliferation factor)
- RPS9 (ribosomal protein S9)
- TMEM119 (transmembrane protein 119)
- CST3 (cystatin C)
- RPL13A (ribosomal protein L13a)
- MANBAL (mannosidase beta like)
- NONO (non-POU domain containing octamer binding)
- C19orf33 (chromosome 19 open reading frame 33)

Decreased expression (12):
JPT1 INPP5A TRRAP BNIP3L DPH3 LRR1 C1QTNF2 ELAVL1 BLOC1S2 CPOX TTF1 ATXN2L

Set: BF-49-KQ10_1uM
Dose=1uM, (2S)-1-N-[5-(2-tert-butylpyrimidin-4-yl)-4-methyl-1,3-thiazol-2-yl]pyrrolidine-1,2-dicarboxamide, Selective PI3Kalpha inhibitor targeting PIK3CA (Novartis, 71682651)
Link: https://pubchem.ncbi.nlm.nih.gov/compound/71682651
